FOXO1A (DataSet_03_097)
Homo sapiens, KnockTF

Method: differential expression after knockdown or knockout of a transcription factor or cofactor; direction is not given

Most changed genes, in the source's order (500):
AGR3, IFI44, IFI44L, SAMD9, BST2, SYBU, ABCA12, CMPK2, CRISP3, SCUBE2, FGF13, IFI27, TRIM16, PSMB8, HERC5, HMCN1, CCDC83, IFIT1, BAX, PLCB4, DSCR8, BMP5, COL3A1, DDX60, PSMB9,
SLC16A14, IFIT3, ELAPOR1, SLITRK6, PCDH8, PKIA, UBE2L6, CALCR, ERRFI1, FAT1, CSTA, ARNT2, COL5A2, NMI, LAMP3, AGR2, MUCL1, OAS2, CSGALNACT1, TFF3, TPK1, NUCB2, UBE2E2, C9orf152, SHFL,
CDH18, CDCA7L, SULF1, ITM2A, SLC2A10, PRRG1, IFIT2, MX1, PYGL, KRT6A, TRANK1, GALNT7, PARP12, CEACAM6, RSPH1, MX2, TP53INP2, S100P, KLK11, UBE2M, NTN4, FAS, IFT70B, RLN2, GBP3,
ZNF251, LOC100190986, CPE, OPHN1, GTF2I, IFT70A, CTHRC1, USP18, SCIN, MAP2, ATP6V1A, KCNE4, ASCL1, CCR1, IFITM1, WIPI1, UPK3A, MATCAP1, SH3BGRL, UGDH, CALB2, FSIP1, SP110, SOX2, ARRDC4,
LENG8, CA2, PARP9, LGALS3BP, RAP2C, SLPI, HOMER1, RLF, FOXI1, XAF1, AP1S1, MAP4K3, LOC155060, CYFIP2, IRF2, PXDN, MVP, COL4A6, OAS3, LYSMD3, IFIT5, CLIC3, RTP4, RAMP3, BLNK,
FILIP1L, CAV1, DLST, H2BC4, FZD6, ISG15, ATP6V0A4, MACC1, PCDHB14, TM4SF1, GCHFR, EML1, GRHL3, TRIM22, NMU, FNBP1L, TCEAL8, PDIK1L, HERC6, PRICKLE2, PKIB, UGT2B15, IL20, SERPINA1, RSAD2,
C21orf91, MNS1, RAB30, HNRNPA1, MAP3K14, DHX9, SDCBP, VEGFC, CLGN, S100A14, EPRS1, ZNF30, IFIH1, SPOCK1, LXN, GLCE, TMEM45A, CEACAM5, GMPR, DYNLRB2, VAT1L, TARDBP, SAXO6, ZBTB1, CENPV,
OAS1, RPS6KC1, CFAP44, ST3GAL5, TRIL, H3C2, C5, MOCS3, ARRDC3, PLAG1, SMAD1, H4C8, ZNF879, GNL3L, EAF1, COXFA4L3, STT3A, TAP1, GPRIN3, SSTR4, ZG16B, BATF2, DPY19L2P2, RIT1, ULBP2,
HAPLN1, NELL2, ERC2, COBL, ARMCX2, CD59, MEIS2, SLC1A1, ATP8B2, ADORA2B, OPN3, H2BC17, VAV3, HS3ST3A1, RHBDL1, SGMS2, TXNDC16, S100A16, NR3C2, TOP1, NCOA3, DUSP6, EIF4EBP1, HLA-C, PIGN,
TTC39C, AMIGO2, RNF149, CSPG4P1Y, WASHC4, FBXL5, NECTIN3, SOX9, MUC1, APOD, SLC35A5, RIGI, FXYD7, ADCY6, BATF, HSPA2, TAP2, NPAS1, BNIP2, MYH10, GRB14, BEX5, CASP7, HDX, SASH1,
ZDHHC23, SNX8, KRT2, H2BC21, AKR1C3, NFKBIZ, TFF1, MORC4, LYN, PCP4, APLNR, AHR, DHX29, TMEM87B, NDP, NEBL, ENPP4, DNAJB2, KLF1, EXOSC5, TOMM40L, ZNF792, IGF1R, UTRN, TAF1D,
BNIP3L, DTX3L, ZBTB41, HACD2, HLA-A, SPAG1, FRK, C14orf132, KCNJ8, S100A2, CGA, TOX2, SPATA31G1, AP3D1, KIF22, MBNL3, PARP14, PDZK1, HOXC8, GPX8, ELOVL7, MBOAT1, IKBIP, HBQ1, TTC14,
BPGM, BAMBI, WASF1, HLA-B, HTRA4, FUT5, LOC401052, DDX60L, CXCL14, LOXHD1, LPCAT1, CDKN1A, PAPSS2, SACS, OR3A3, FAM193A, ARL15, NSUN6, SUCNR1, SUPT16H, TDRD7, HECTD1, PITPNB, FHL1, SLURP1,
NCKAP5, SH2D4A, SNAP25, STAT1, DACT3, STIP1, CIRSR, SP100, ZNF782, ARTN, ID2, FOXO1, LSM2, SLC16A1, DRAM1, DDHD2, GFRA1, FAM3D, RNF166, LRRC47, FPGT, OSTM1, PLAT, KLF4, FAM169BP,
GRM4, PTPRG, CD109, WASF3, NECTIN4, MAFF, SNX30, H3-4, PRM3, CYP1B1, ZP4, FEM1C, SLC38A11, HHAT, DYNC2LI1, AADAT, GORAB, MTCP1, RND3, ANKRD36B, TPBG, PIBF1, RDX, SIDT1, SPA17,
PCDH7, ANXA1, GIMAP2, SYCP2, HACE1, MALL, CHUK, PADI3, KLHL15, S1PR3, NT5M, COL9A3, RASSF1, SH3BGRL2, CNOT12, KAT2B, PIP5K1A, GBF1, CLSTN2, YJEFN3, KRTAP4-5, CMTM5, PLPP6, CD36, USP1,
ZNF480, SDC1, PATL2, LIAS, ZNF45, UHRF2, PPID, HTR1E, TNFRSF12A, RBBP5, ZNF432, PRSS16, ZNF580, PLCXD3, ALDOC, EPC2, RWDD4, SLK, IFI6, ARMCX1, RTN4RL1, TCIRG1, KLK6, B3GALNT1, TPST2,
NUDT13, ZNF680, INPP5E, VMA22, KIF3A, NIPSNAP3A, PCDH10, HEATR5B, MAGED1, VTCN1, BCO1, SAMD13, BTG2, NBPF4, PAN2, DAB2, CTSH, FRMPD1, MAT2A, RAB35, UPK3B, ZNF266, ZHX1, ASGR2, DOK5,
FBXO27, ATP2C1, ZNF268, PLPPR3, STEAP3, PDYN, ENTPD7, ACSBG2, NSMCE3, COL8A2, ESPNL, CPSF1, SCARNA15, SUMF1, HEY1, CCDC78, ELL2, TRAPPC6B, RSPRY1, GLI1, CTNND2, BCAT2, IRF7, SNRNP40, PKD2,
KIAA0232, MAP7D1, MUC16, RNMT, DENND1C, HSF2BP, PIGV, NCEH1, CDK6, SOAT1, BCAS3, FCGRT, RAMP1, MALT1, APOLD1, SGPP2, SPDYE2, GOLGA8A, PEX12, CTSC, SYT1, TPR, PLIN2, ZNF700, ITPKA
